Gene list: GSE162892 3 V 5 ISOX HUMAN
Species: Homo sapiens
Database: Enrichr library RummaGEO DrugPerturbations 2025
Study: GSE162892
Set type: genes differentially expressed after treatment with a drug or compound
Resource: https://rummageo.com/

Up-regulated or higher (290):
LARP7, AUTS2, TRMT61A, TAOK2, RWDD2B, PMM2, FKBP15, CDK5RAP1, PCDHB15, PCDHA10, C1orf159, RAB7B, C6orf120, PRKRA, DDX3Y, RCOR3, PIGK, C11orf21, SPRY2, L3HYPDH, OGFR, PCDHB5, RBCK1, FRMD8, MICAL2,
FASTKD1, NOL4L, KCNH1, KIRREL1, ZNF300, PRKCSH, USP44, NCDN, PRPS1L1, LRATD1, NRG1, CEBPZOS, COPZ1, ZFY, ZNF736, ZNF577, UBAP2, SLC35F2, ARTN, METTL17, NAALAD2, SCAF1, SLC39A13, GDF5, ZNF880,
SERBP1, WDR18, TMEM63C, TM9SF4, GTF2H2C, SPSB3, SLC35H1, HM13, ARHGEF35, TNS3, CCDC152, STT3A, FKBP1A, SEC24D, PTPRA, PCDHB8, ZFAND2B, NMRK1, TOM1L2, SETD7, SPTBN5, SLC2A12, PKMYT1, FAM90A11, NDEL1,
SIL1, JMJD6, FOXL1, ST3GAL3, SUMF1, EFCAB13, AQP3, USP40, GPN1, DPP6, BCL2L1, ZNF283, AHR, CALCOCO1, PDHB, NAT9, FRMD6, GPR183, POFUT1, ARHGAP28, PCYOX1L, GTF2H1, PLXNA3, SYTL2, TNK2,
STYK1, LOXL2, LCAT, NF2, SH3GL1, ARHGEF1, CARD10, ADGRE5, SLC39A14, RBPJ, CDC34, PNMA8A, ZNF229, TRIM9, NAA60, MYO19, TNNI2, NPIPB13, SYNM, CCDC85B, ASXL1, GNA14, SSR1, MIDEAS, SLC30A8,
POFUT2, KDM5D, ARMCX2, ATG14, HLA-B, TMEM184A, FKBP11, ZDBF2, SLC6A17, PTER, EHBP1L1, TOMM70, HOOK2, CD2AP, B4GALNT3, RDH13, CUL7, LYNX1, GLT8D1, SVIL, ZNF677, CLMN, RIPPLY2, TAFA5, ZNF285,
GANAB, CYP11A1, C2orf78, EFCAB14, ZNF697, HLA-DPA1, DHFR2, SPDYE18, TBC1D3I, USP9Y, ZNF496, JMY, RPS4Y1, RIMBP3, LMCD1, MMP14, ITGAV, RNF223, CREB3L1, SLC39A9, TMEM86A, NDUFS2, ZNF239, APBB2, NUDT2,
SAMD9L, PPFIA3, ZNF559, SH3RF3, PPIA, CDSN, NEK8, ZNF528, LSP1, AARSD1, HLA-A, NLGN4Y, CASKIN2, TMEM120B, SEC61A1, SRD5A3, MAGEL2, CEP63, RAB2A, PCDHA9, MAP2K7, PCDHA2, CBX6, TPST2, FBXL5,
ERAP2, VPREB3, SSR3, PCDHA6, DLG1, RIPOR1, RCVRN, LTBP3, MCTP2, RNF121, PRICKLE2, GCNT1, RRBP1, LIMS4, SGMS2, NSA2, MEF2D, CADM1, CROCC, CCDC85A, CHPF2, ZNF75A, LRRC15, TRIM58, OR2L13,
OSCAR, NIN, CSGALNACT2, PLP2, MAPRE1, KIF3B, STOML1, WFDC3, BACH2, AKT1S1, TDO2, ITGB5, RPS23, ECSIT, CREB5, MYO15B, RSAD1, PABPC4, KCNMA1, NDUFA1, ITGA10, ENOSF1, PIP4K2A, EHD4, H3-7,
ANO4, BMP1, EVI2A, ARHGAP42, MBD1, RARG, CRLF1, PTP4A3, IFT80, HLA-F, SMIM44, BCAT2, YIPF2, HSPA1A, HAL, SALL1, CCDC180, EIF1AY, GNPDA2, PCED1A, AHRR, PDRG1, CCDC186, CSAD, DUSP10,
TGFB1, KYAT3, MYO1B, NPAP1, ORMDL3, BCL2L11, LRRC8A, BAHCC1, GOLT1B, CYTH4, COMMD7, NLRP4, RCL1, QNG1, HLA-C

Down-regulated or lower (515):
ID2, PHACTR3, CASK, CELSR2, POTEF, TMEM255A, VAT1, KAZN, USP9X, HMX1, NRXN2, SAMD5, EDNRB, SSX1, PPM1H, PRKAA2, WWC3, TRAPPC2, GDF7, ZCCHC12, DIAPH2, VDAC2, KIF5C, RPL9, CRISPLD2,
GSTM4, ELMO1, SEMA5B, ADGRV1, LRRC8C, DHX34, TP53TG3F, GRIN2B, MVB12B, FMN2, KLHL29, EIF3C, THPO, ATPAF1, H2AJ, RASSF8, PRDX4, EIF2S3, COL7A1, BEX2, ALPK1, MCHR1, OLFML1, PLEKHA6, CFAP300,
SERINC2, GADD45G, TUBB2A, GYPC, DOCK4, IL17RA, GRIPAP1, HS6ST1, LEMD1, FREM1, LMX1A, ARHGAP26, GDPD2, IDH1, POLA1, TMEM132C, ZNF730, CPNE1, GRIA1, IL4R, MGST3, EMILIN1, UBA1, GPM6B, TMPRSS7,
KLRF2, ZNF667, GPR161, PHF10, TSPYL5, CCNYL1, MCUR1, SLC16A2, CDO1, STS, ZNF423, ZC3H13, TFE3, RASSF10, DNAH9, CXADR, AP1S2, ANO2, TTC9, RIMS2, LINC02798, PPP1R14C, RASSF2, EPN2, ANKRD20A1,
GPC2, TMCC2, CD24, NLRP1, RPSA2, PTGER1, TPBG, HSDL1, ARHGAP29, OPN3, PPP1R26, SIX1, SYT17, RSPH4A, ARSL, ARL2BP, SMC1A, GPM6A, DUSP22, TRPV2, ZIC5, KCNN3, MOSPD2, ADARB2, PCDHGB6,
MSI2, TUNAR, CACNA1C, NPAS3, IRX1, CARHSP1, RPRML, B4GALNT4, TGIF1, DOCK10, CNKSR2, PCM1, IL17RD, ILDR2, CACNG4, ZMAT4, ZFX, CMIP, P3H2, RND1, CRISPLD1, GAREM2, TLE3, IFTAP, TUBB2B,
TIMM17B, ZNF470, FAM135B, CXCL10, KCNJ2, MMD, TAGLN3, ZNF658, NBEA, PRSS56, MAEL, PCYT1B, ZNF518B, MAPK10, LRCH2, FAM131B, CA14, ITPKB, SETBP1, HYDIN, TEKT2, PDE1A, RHOH, PUDP, ATOH8,
RIBC2, IMPA2, GRHL3, PTPRJ, GZMA, PDCD7, GDAP1L1, ESM1, STOX2, C1orf174, SCRN1, HMGB1, OGFRL1, ST6GALNAC3, ATCAY, MTSS2, GOLGA8J, THOC3, ZNF619, LRRK2, LCN9, AXIN2, ZFHX2, SOST, SEPTIN6,
GNAQ, GSTM1, RHOB, CEMIP2, TNFAIP6, ZDHHC1, FAM184A, PCOLCE, FPR1, COL6A5, SMAD6, BAIAP3, AK3, KLHL4, DOK5, LLGL1, SLC22A23, RNASE1, PPP2R1B, APOO, HEG1, LHX8, PREX2, CDH10, C12orf75,
IL6, F8A2, PDLIM3, ZNRF3, GNG4, GYG2, PALMD, CA8, SHISAL1, CHMP1B, EFCC1, MMRN1, PSG5, METTL24, OFD1, OTUD5, FAM107B, OLIG3, PDE4B, FOXJ1, TBL1X, DHCR24, AMOT, SLC2A8, ZP3,
RNF130, CLU, PPP1R3F, RPS26, NECAB2, F8A3, TMEM98, NQO2, PRKX, NEBL, KDM6A, ZNF558, ABCB6, KLHL15, CLCN4, NR2F1, KRT81, OR7D2, SAMD4B, FGF8, SEL1L3, TMEM170B, GAP43, MICB, RASA2,
H1-10, HAP1, SSTR1, MYOT, PIR, CPT1A, PCDH10, S1PR3, NDUFS5, POU3F4, SBF2, SP5, TNFRSF21, WARS1, PLS3, EIF1AX, RPS4X, SP9, APBA1, TNFSF8, CFB, CNTFR, KCNJ8, PTPRZ1, MYCL,
COLEC12, KDM5C, AJAP1, HMGB3, METAP2, FMOD, CENPV, ALOX5, SPINK5, VSTM2L, FMNL3, ZNF486, SLAIN1, NLGN4X, C9orf72, MAP6, CACHD1, THSD7A, HTR1E, A2M, EIF2S3B, SRGAP2, LZTS1, MRPS6, IGDCC3,
ZNF71, DOK6, CTPS1, RFX4, NYX, TLL2, WWC1, LHFPL1, USP11, CCDC160, NR2F2, WNT3, CHN1, CCN4, OXGR1, SIAH3, PTPRT, CLEC18A, CNTN4, ZFP28, CDK2, ARL10, LRRC8D, NUAK1, AHCYL2,
ZC3H12C, SOX21, SERF1B, NOVA2, CHCHD2, TFAP2A, DPP10, CBLN1, RBM47, CNIH2, MAB21L1, INSM1, KCTD1, ZNF536, GPR143, NEK9, RGS5, CNGA3, RAB3B, CBX1, CLIC6, RBP4, SLC35A2, COL26A1, PRRG1,
TRIM4, IFITM1, GEMIN8, ADAMTS4, HABP4, ALAS1, RGCC, MAPK8IP2, CTSB, NKD1, POU5F1, MRGPRF, DPYSL2, REC8, GPR37, ANPEP, MPG, TWIST1, CPNE2, TSGA10IP, CTPS2, MNAT1, ACOT9, DCLK2, FASN,
KCNE4, PQBP1, ZNF37A, TBC1D3G, KIAA1549L, CNRIP1, IL13RA2, KLHL20, MID1IP1, CELF2, CD99L2, CCDC184, RIC8B, EPHA7, PXDNL, ERO1B, MARCKSL1, NIPSNAP2, TRPM4, NAV2, ABCA4, TCF12, WNT3A, PHC1, SPTSSB,
GNAL, TMSB15B, PRPSAP2, ZNF362, PNPLA4, BOC, PLXNB1, ANXA13, PDK3, RCAN2, FILIP1, NHSL1, CEBPD, ZHX2, FGF18, SLC16A14, CDH4, ELFN1, EGFL7, CECR2, CDK16, ST8SIA2, DACH1, MSLN, RAD54L2,
SMN2, FZD9, RND2, ENTPD5, SYAP1, ZNF471, ATP9A, HOMER2, CITED4, CADPS, MRPL23, ARVCF, SIGIRR, RBBP7, FBXW10, ROBO1, LIN28A, CHD8, CALHM5, ERBB4, GAL3ST3, LRP2, SST, DIPK2A, TNMD,
NCALD, FIBIN, TEK, CARD14, ARHGEF7, NEO1, WNT1, ZIC2, SMOC2, HAS2, SRGN, ALG13, ZNF90, DEK, FGFBP3, GINS1, XPR1, VANGL2, ARL2, IQSEC2, BAALC, MGAT5, TTC28, POU3F2, RAB25,
ISYNA1, BMP7, CLEC2A, NFIA, PITPNM1, GLUL, RAB9A, LONRF2, FOXP2, DPYSL5, ADAMTS2, LHFPL6, CA5B, ABCC9, STMP1
